# kanamycin

Organism: Homo sapiens
Source: Harmonizome dataset LINCS L1000 CMAP Chemical Perturbation Consensus Signatures
Set type: small molecule perturbation
Association: gene-small molecule associations by differential expression of gene following small molecule perturbation
Measurement: gene expression by L1000 assay

Kanamycin is a naturally occurring antibiotic complex from Streptomyces kanamyceticus that consists of several components: kanamycin A, the major component (also usually designated as kanamycin), and kanamycins B, C, D and X the minor components. (Chemical Entities of Biological Interest Ontology, CHEBI_6104)

Increased expression (14):
- EPHB2 (EPH receptor B2)
- NR3C1 (nuclear receptor subfamily 3 group C member 1)
- SIK1 (salt inducible kinase 1)
- MAP7 (microtubule associated protein 7)
- TLX1 (T cell leukemia homeobox 1)
- TICAM1 (TIR domain containing adaptor molecule 1)
- TNFSF9 (TNF superfamily member 9)
- TMEM164 (transmembrane protein 164)
- UBE2A (ubiquitin conjugating enzyme E2 A)
- RASA1 (RAS p21 protein activator 1)
- MISP (mitotic spindle positioning)
- VRTN (vertebrae development associated)
- MAMLD1 (mastermind like domain containing 1)
- ZPBP (zona pellucida binding protein)

Decreased expression (16):
GLI2 SLC2A11 BPHL NCK1 CRK CD81 PACRG LTB KMO SERPINF1 CCR6 BHMT2 MRAP ATP6V0E2 HNMT ALOX15
